# Cell-essential genes in 8-MG-BA

Organism: Homo sapiens
Source: BioGRID ORCS
Library: Avana (CRISPRn, knockout, Cas9)
Format: Pool, negative selection
Genes scored: 17670
Analysis: CERES
Hit criterion: Score.2 (FDR) < 0.05
Study: Meyers RM (2017), PMID 29083409

To identify gene hits at an FDR < 0.05, ORCS estimated FDRs for the CERES Avana dataset using customized gold-standard positive and negative sets of genes. The custom positive set included genes essential in at least 90% of cell lines in both the CERES Avana dataset (PMID:29083409) and the 10 lines included in Bertomeu et al. (PMID:29038160). The custom negative set included genes essential in zero cell lines from one of the two datasets and in <=10% of the other dataset.

Hits (1747):
RAN RPL23 BUB3 PSMB3 TBC1D3C TXNL4A GINS2 EEF2 FAU PRELID1 POLR2L SNRPD1 PSMD7 POLR2J NCAPG SS18L2 FARSB PSMA6 CDC123 CDK7 SNAPC1 DPAGT1 RPL4 SNRPF SNRPA1
PRPF19 EIF2S1 ALG2 RFC3 CDC45 SARS1 ALDOA CCT3 RPL12 DNAJC17 PSMA3 PSMA1 KPNB1 POLR2I ZPR1 WEE1 DBR1 RRM1 HNRNPK KIF11 UTP4 PSMD14 RPS11 SNRNP200 WDR43
DDB1 RPP21 DDX49 SPC24 POLR3K PSMB4 CCT4 RACK1 RPL37 POLR3A RPS20 SNRPB AARS1 ZMAT2 TRMT112 MYC UTP15 CENPW TUBB INTS3 POP5 PRPF8 SMU1 RUVBL1 RFC2
PPWD1 MASTL VPS25 COPB1 DHX37 DAD1 PAFAH1B1 POLE2 VCP DYNLRB1 SDE2 CDC27 UBE2N DONSON CHAF1B HAUS1 RNGTT PCNA SF3B5 EXOSC8 GEMIN5 SF3A1 LSM2 MAD2L2 CHMP2A
TARS1 ESPL1 PLK1 SUPT6H TIMM10 UBL5 RRM2 SBDS NEDD1 ECD SRSF2 RPS29 RPL8 HINFP POLR2A ATP6V1B2 CDC23 SRSF7 TCP1 CIAO3 PSMD3 XAB2 ORC6 INTS6 COPG1
MMS22L POLR3H COPS6 NUP93 AIRIM RPS9 RPA1 BIRC5 GINS1 XRCC6 CPSF4 PSMG4 CDC20 DHX33 NCBP2 PFDN2 RNPC3 YARS1 MED30 ETF1 RPL10A XPO1 SRBD1 POLR2B SUPT5H
MAK16 CTCF HYOU1 PSMA7 NUDT21 WDR82 SF3B4 POLR2E MED11 PRPF31 RPL9 EXOSC6 POLR1C ARMC7 COPA TIMELESS RPS15A H3C15 NELFB SLC39A7 SRP14 XRN2 RAE1 CRCP RBM22
CHMP6 RPL18 BUD31 MED17 RPS13 ANKLE2 RPAIN BUB1B PSMA5 PDRG1 SNRNP25 RBM25 POLR2C CDC16 INTS11 KARS1 PDCD2 RPL7A TUBGCP2 AFG2B CDK1 NARS1 SAE1 LRR1 SNRPE
NSF DUT PUF60 LSM8 BRF2 SNRPD2 TRAPPC4 MTBP THAP1 HSPA9 RPS16 MCM7 ANAPC2 CLNS1A SNW1 LUC7L3 NIP7 PRIM1 RPS6 SOD1 RPS19 PHF5A SF1 CSNK2B DDX54
EIF3G ERH SFPQ GUK1 CFAP298 NFS1 ZNHIT2 RPL11 ELP5 CDCA8 TRRAP PPP2R1A RPP40 TOP2A GPN1 RUVBL2 TXN PMF1 HAUS5 POLR2D SENP6 CIAO1 GTF3A POLD3 PSMD6
RNMT WDR74 MTREX DTL HNRNPC INTS9 NCBP1 RPS28 DYNC1I2 VARS1 RPLP0 DPH3 TAF6 RPS3 NUP43 RPL31 ATP6V0C MIS18A TSR1 PSMB6 RACGAP1 PRMT1 GPN2 RPL24 NOL10
SMN2 RCC1 LTO1 LYRM4 CDC5L CHEK1 HSPE1 CDT1 TOMM40 RBM48 MRTO4 TRNT1 WBP11 WDR75 GPN3 ACTL6A PSMC3 SNRNP27 DDX41 RPL27 RPL3 POLE TAF1C MCM5 GINS4
RPAP1 COPB2 NOP58 NUP85 NUS1 EIF5 NVL ANAPC4 DDX47 WDR18 RSL24D1 RPS25 RPL14 SMG6 TTC27 EIF1AD SNRPG NEDD8 CRNKL1 CCNH FBL SMG1 OSGEP SNAPC5 FCF1
SNU13 RPL18A PPP1R8 DDX55 TBCB PRPF38A EEF1G BRF1 USP5 RMP64 EIF2B3 IMP3 YJU2 ARL2 SNAPC3 CARS1 NOC3L CPSF1 HSPA5 PMPCB TANGO6 PSMD4 DHDDS U2AF1 EIF3A
LONP1 PSMD1 RPLP2 TBC1D3H MARS1 PCBP2 RBM8A SMC2 CENPK DCTN5 DDX56 NUP133 POP7 UTP20 UBTF EIF3CL DHX8 TRAPPC1 PFDN1 KTI12 RPS18 EPRS1 CLTC PRMT5 RPS8
NDC80 SF3A2 LSM7 PCF11 KRI1 SAP30BP RPL27A SEH1L POLD1 EIF3B RRP12 RPL15 CSE1L CCNA2 ANAPC11 PDCD11 CWC22 ZMAT5 ISCU EIF4A1 NIFK NCAPD2 NSMCE3 RPA2 QARS1
PSMA4 SAP18 PSMA2 BUD23 GAPDH CHMP4B PRPF38B SNRPC RPL17 WDR5 ALG11 DDX10 THOC5 USP36 ELP3 SNRNP70 U2AF2 PRPF3 DHX15 PRC1 CENATAC CDC7 RPS17 CUL1 POLR3F
CHERP KIF18A AURKB POLR1B PAXBP1 POLR3B ATP2A2 THOC3 POLR1A GTF2A2 PABPN1 RABGGTA PTPN23 EIF2B2 PAM16 WDR55 RPL32 SLC7A6OS PPP1R10 PHB2 PAK1IP1 TBCC MNAT1 PKMYT1 TONSL
RPS3A NELFA AHCTF1 TRAPPC8 MED8 BUD13 DYNC1H1 PSMD11 RPL5 TINF2 SF3B3 SPC25 TICRR NOP2 URB1 PWP2 MDN1 SEPSECS PPP1R12A WDR12 PKM DTYMK SPOUT1 NAA15 PRPF4
CKAP5 CHMP5 TRIAP1 POLR2G NOP10 SLU7 RAD21 CDK9 NUF2 INTS5 RPP30 HEATR1 GINS3 CIAPIN1 CCT2 THOC7 TTI2 GTF2B NAE1 SSU72 TAF5 IMP4 SMNDC1 GTF2A1 RRN3
MIS18BP1 PSMD13 EXOSC4 RPA3 CENPN RPL13 RPL36 HARS1 RAD9A H2BC11 NOP16 TUT1 SYS1 HNRNPH1 PSMC5 KANSL3 BANF1 PHB1 RPS24 SEC13 ATP6V1A POLR3D ARIH1 BCAR1 ELOB
SRSF11 LSM3 TOMM22 ATP6V0B ALG1 CPSF2 DCTN6 WARS1 KIN EIF3D ARCN1 HAUS8 ILF3 EIF3E MCM2 SNRNP35 PCBP1 IARS1 RPLP1 SYF2 GGPS1 LETM1 BMS1 EEF1A1 POLR3E
TSG101 RPS27A TMED7 RABGGTB PSMD12 SSRP1 NOL9 CHD4 RPL34 ELP1 KRR1 GSPT1 GTPBP4 CHAF1A TBCA RIOK1 PPA1 TTI1 CNOT3 NUTF2 EIF4A3 PRPF6 RBM39 CPSF3 TUBGCP5
RPL6 SEC61A1 TRAPPC3 ATF4 IK SMC4 RPS12 SBNO1 AKIRIN2 NACA SCFD1 NOP56 ECT2 SF3B1 TNPO3 RPL19 ESF1 TOP3A MPHOSPH10 NRDE2 COPZ1 SRSF1 SRSF3 DMAP1 DARS1
DCTN3 CDC42 TUBG1 ZNF207 INTS7 RPL23A TPX2 GPS1 CCDC59 EIF3I UTP18 RBM14 SNAPC2 ZNF830 TAF7 PELP1 RPP14 CDC6 PSMC2 BYSL NLE1 GRWD1 PSMC6 SRP54 NOB1
AURKA PPAN EWSR1 BRIX1 WDR77 COPS3 RFT1 PFDN6 MED6 ST20-MTHFS DDX24 MMS19 EXOSC2 AK6 DNAAF10 RFC5 NOC4L CACTIN FIP1L1 SRP19 NUP88 UBE2M BORA PLA2G10 ATP6V1F
SRFBP1 UPF2 PPP1R2 RPL7 RSL1D1 BRD4 NMD3 PPP4C VIRMA GRPEL1 RBBP8 ELP6 ALG14 TADA2A PELO LSM4 TAF10 SMG5 MTOR OIP5 AQR NPAT RPS2 RBM17 RRP15
GEMIN6 EXOSC10 NAPA AFG2A HSPD1 KIF23 VHL COPS5 NCAPD3 CSTF1 PSMB7 EBNA1BP2 ZBTB11 DDX42 RPS15 NOL6 MFAP1 SMC3 PSMB5 NXF1 COPS8 NOP14 ZCRB1 DDX51 RRP7A
SPCS3 SUGP1 MED22 THOC1 PPP6C TBL3 U2SURP CDIPT VPS13D PGAM1 NFYC POLR2F RGPD6 DDX23 FAM86B1 RNPS1 SF3A3 CLP1 EIF6 RPL37A METTL16 RPAP2 NUP205 CAPZB FMC1-LUC7L2
SMC5 RBM28 KAT5 MCM6 CDK2 ERCC2 ISY1 FNTB RBBP5 MCM4 NAA50 ACTR2 CHMP7 WDR7 NSMCE1 SHQ1 YKT6 RRS1 SF3B2 POLR2K GEMIN4 EXOSC5 PRPF40A METAP2 GTF2E1
HAUS4 YPEL5 GRB2 TBCD EP400 IPO7 URI1 SETD1A GBF1 POLD2 CTNNBL1 HAUS6 EIF3M NUBP2 IARS2 SFSWAP PDAP1 POLR3C NOTCH2NLA PSTK SUPT16H HJURP SRP72 SNIP1 RANGAP1
TPR ATP1A1 EFL1 EIF5A DCTN2 RPS14 NOP9 PMPCA RBBP4 FBXO5 SKP2 PHAX DDX18 CHMP3 WDR24 SUPV3L1 NUP107 CDC37 PI4KA SKP1 EXOSC3 NUBP1 USP8 APC GTF3C6
CENPA CHCHD4 UFD1 ORC1 UBR4 RPSA CCDC86 RAD17 PPP1R11 ILF2 SEM1 RPS27 CDC73 FOXD4 MRPL21 RPL26 MED26 USPL1 HNRNPU GTF2E2 INCENP TSEN54 LSG1 YEATS4 CHCHD1
EFTUD2 IPO11 YRDC YARS2 PPP2CA PRELID3B NRF1 OR4F4 SART3 CCNK VPS41 SNUPN ZC3H8 CTU2 IPO13 PSMG1 TFIP11 SYMPK NOM1 SNAPC4 MRPL49 CNIH4 ABCF1 GNL2 NCKAP1
SNRPD3 RBAK-RBAKDN SACM1L NSA2 RIOK2 EIF2B4 E2F3 NKAPD1 PAF1 BDP1 RPN1 GGTLC2 YAE1 HNRNPM IPO9 RBBP6 GTF2H4 TOPBP1 PSMD8 ELL SRRM1 PPIL4 GARS1 CINP CCT8
TUBGCP4 DHX9 PSMB1 SRRT TELO2 STX5 TSFM UBAP1 CWF19L2 MCM3AP VRK1 TRAF2 POLA2 RPL38 RAD51D COPS4 WDHD1 HDAC3 EMC3 UPF1 DHPS PLK4 DDOST UBA2 NUDT4
GPX4 CFLAR METTL3 RCL1 NBPF3 ANAPC5 HAUS3 CIAO2B ZNF574 LSM6 TMEM127 POLR2H H2BC13 EIF3F PES1 RPL35 ANKRD20A2P INTS4 CTDP1 TRMT5 IFITM3 AQP7 KRABD5 PWP1 ELP2
PDCD7 ARID1A AFG3L2 MARS2 POLR1F XPO5 SDHD DNM2 BCLAF1 RANBP2 PNKP UTP3 MED7 WNK1 TAF8 SKIC8 CUL2 ZNG1B METTL14 TTK BOP1 CSTF3 ESS2 TARDBP H2AC20
ROMO1 AAMP POLR1H WDR25 ELAC2 UBA3 DDX27 DNM1L TBCE KAT8 TRAPPC5 GTF2F2 MRPL33 NUP98 CDK11A GCN1 GNB1L NCAPH ENO1 PSMG3 UQCRH H3C13 NAA25 DSN1 SSBP3
RPRD1B LENG8 TIPIN NUP214 ZFC3H1 SART1 MAGOH NDOR1 GTF3C2 MCL1 CTR9 GSTT2B MRPL10 NOL7 PRRC2A TMA16 FARSA MED4 REV3L BUB1 UTP23 PSMG2 WDR3 MZT1 TRAPPC11
YTHDC1 CMTR1 ZBTB35 MLST8 RPF1 HAMP PPP1R7 NELFE SMG7 RMND5A ANAPC1 SON RTF2 SNF8 CCDC174 CENPT RNF40 NAT10 DNAJC8 WDR46 CCNL1 DNAJA3 DIPK1A VPS51 SUGT1
SNRNP40 TAF1D EIF3H PLRG1 AATF RUMY2 RINT1 POP1 MRPL27 TRAIP GTF3C1 H2AX SEC61G CEP192 ISG20L2 SRPRA NHP2 EIF2B1 UBE2L3 NOL8 PTPMT1 CNOT1 LTV1 RPL41 EEFSEC
NRBP1 BARD1 ATP6V1G1 PIK3C3 CRKL RELA MAP3K7 TOMM20 INTS8 NR2C2AP SMARCB1 CSNK1A1 GEMIN7 ACTR1A ATP5F1B UBE2D3 TAMM41 WWTR1 GTF2H2C ATR CEBPZ TPT1 RPN2 MVK STIL
MED21 NCAPH2 MED18 EIF4B WTAP KANSL2 MST1 EXOSC7 RPS7 PABPC1 MED28 INTS12 SRCAP RBM19 CDCA5 DOHH DR1 WDR70 PRKRA ISCA2 NDUFAB1 SPRTN H2BC6 SNRPB2 PGS1
ZWINT PFDN5 SRP9 NCAPG2 ITGAV RBMXL1 TSPYL5 NUP155 NPIPA1 EMC7 LARS1 JAZF1 DDX39B PSMB2 VPS28 PTPA COX17 URB2 MED9 MSTO1 GFER HYPK CHORDC1 NUP62 EIF4G2
DPY19L2 GOLGA8K RBM42 PGD WBP1 URM1 RPL7L1 MTRNR2L8 COG2 NFYB NUDC COG3 FEN1 SP2 TERF2 TIMM13 RAD51 UTP25 PREB PSMD2 FAM25G EEF1B2 PSMC1 TEX10 TMEM258
PPRC1 ICE1 MED29 ACTR6 CENPE FDXR SASS6 729574 AGAP6 ASNS EIF2B5 TUBA1B CCT6A RPS23 EIF4E UBE2I TTF2 ZRANB2 MED19 NDUFB4 HLA-C H3-3A INTS1 NPLOC4 HIRA
ACOT12 RPAP3 OSTC SRSF6 RPS5 HSPE1-MOB4 RNF168 ERCC3 LINC03124 DDX21 LCE1C NDC1 DNAJC9 ANKRD36 CENPH TIMM44 HNRNPL TUBGCP6 PSMC4 TUBA1C VMP1 NXT1 ACTR10 MEPCE SPATA31A6
C19orf53 MIOS FERMT2 SINHCAF OR7A10 WDR73 HMGN2 MRPL57 ATP6V1E1 TIMM29 MRPS21 TGS1 ABCE1 FNBP4 LSM11 ADAT2 SDHAF1 RNF4 XRCC5 MOCS3 PPA2 CXXC1 RPE SPCS2 SPDL1
RPL36AL RTCB ZNF676 BANP ARPC3 ARL4D RPTOR PDCD5 ARF4 CFL1 ATRIP CCAR1 RPL17-C18orf32 POU5F1B PCID2 NUP54 ARGLU1 AAAS FBLIM1 YY1 USF2 FXN ZNF559 CYP27B1 CMIP
NOPCHAP1 H2AC12 EPN3 UFM1 OSBP USP7 INTS14 ABHD11 HSCB PPIA CLSPN MCM3 EEF2KMT TLN1 KLC2 NOP53 RBM15 RAD51C DRG1 ATP5MF TTC1 SIN3A THG1L COX5A MIS12
FCGR1BP OTOP1 LAMTOR2 DDX59 MRPS23 KRT10 MYBBP1A MED20 ESPN H2AC4 CDC40 TIMM9 CFDP1 DDX20 ATP5F1D CHMP1A VMA22 DHX16 POTEG NUP58 KIF20B TICAM2 SDHAF2 HSF1 COPS2
ZNG1C SAMD4B ZW10 DPH6 PPP1CB ANAPC13 PI4KB KRTAP4-2 FAHD2A YBX1 LRRC37A3 RTTN POLR1E CPSF6 HSD17B12 DENR DDX6 INTS10 SPTLC1 CHTF8 GTF3C5 MAD2L1 EMC4 DIMT1 CMPK1
VMA12 DOLK LRRC37B VPS33A FAM32A TAF1B PNN ASF1B PPIL2 EIF2AK4 GAR1 ZNF407 TIMCC HOMER3 DIS3 PNPT1 VPS18 TUBB8 RPS21 SGO1 SETDB1 MCMBP ZC3H18 NSMCE4A MRPL53
HUS1 GTF3C4 REC8 NASP POP4 NAF1 COPE ZNG1E DCLRE1B UBQLN4 TACC3 PXN LRPPRC NPIPB5 STX18 ANKRD49 TRNP1 TSEN2 E4F1 TRIM49C H2BC4 GOSR2 MRPL4 SPTSSA SRP68
STRAP RFC1 TSEN34 STRIP1 MRPL43 RPP25L TARS2 CEP85 MRPS27 PRR5-ARHGAP8 SETD1B USP10 GOLGA6L1 PYM1 SEC63 NDUFS5 GTF2H1 RAB4A LIN54 NSL1 HOXC10 UBE2H RRP1 ICE2 SRF
MRGBP RPS19BP1 MGAT1 CCT5 CIAO2A CCND1 FNTA VPS37A THAP11 ADPRS WDTC1 GTF3C3 ILK MRPS34 TM2D2 GEMIN2 NUP35 GNL3 CDK12 DDX5 SMC6 DPPA5 ARMC5 MEAF6 ZFP69B
ARFRP1 TUBGCP3 H4C3 SLC2A1 CRLS1 RMI1 GTF2H3 ZMYND8 SDF2L1 C3orf38 NHLRC2 TIMM22 ORC5 DBF4 TXNL4B MAP2K7 NCCRP1 BHMT2 RASD2 RHOQ SKA3 PPP1CA ZNF816-ZNF321P BRCA2 SUMO2
PYROXD1 COASY DDX19A TTC4 RIMKLA CEP131 TPI1 SPDYE2 XRN1 NAA20 FOXD4L6 YEATS2 PSMD9 OLFML3 NUP160 MRPL39 ALG1L1P GMNN EFR3A MAT2A MRPL38 ELP4 RNASEH2C DDX46 PFN1
MYH9 MOK NOL11 PC AASDHPPT UBC RBX1 SEC61B EPC2 TNNT2 TMEM82 UTP11 ARPC4 COG8 RNF103 ZNF254 OR11H1 COA7 CFAP20 ACIN1 SEPHS2 ADAR MRPS12 CNN2 COQ5
DYNLL1 TSLIG3C STT3B RARS2 H2BC18 BCAS2 GTSE1 WDR26 CYP2A13 ACD KCNK4 CTBP2 PABIR1 DNTTIP2 CGB5 CRX GPI INTS13 RNF8 ZNF468 EIF3J MRPL16 KRTAP5-7 RPL28 AGAP5
PIK3R4 MRPL18 ZNF492 NFKBIE CYB5R4 NUP153 INTS2 ELOA3BP MAX EMC1 DHFR ALYREF FANCF IRS2 PRDM10 BNIP1 ORC4 RNASEH2A NFRKB MRPS22 ZNF236 MRPL1 HGS SF3B6 MYCBP
NFATC2IP SRPRB AHCY ZNHIT6 UXS1 ZNF687 UROD COX7C DDX11 KNL1 TFDP1 CYC1 RHOF TP53RK OGFOD1 WAC PTGER3 BRAT1 BORCS8 UBFD1 SLC35B1 SGCE CAP1 EID2 PRKAR1A
SLC3A2 PNO1 MRPS5 COQ4 FAM229A BCDIN3D ATG9A EIF4G1 ZNHIT3 FGF10 MYBL2 CSH2 CCNE1 UQCRFS1 TGFBRAP1 SRSF10 ACTB IER3IP1 SZT2 GTF2H2 COX15 NPM3 OR1E2 RSRC2 PRKRIP1
TMEM167A HMGB1 OVGP1 KRT6A HYI YJU2B TEKT2 DIDO1 GOLGA6A HNRNPUL2 GJA3 NBAS EXOC4 ACTR8 TUBA1A USE1 LIMS1 PTCD3 MOG ANLN MRPL34 HS6ST1 LURAP1 ELOVL1 PPARGC1B
CARM1 SUPT4H1 CDAN1 KDM2A FRRS1 GYS1 SNRPA KBTBD2 ZNF638 TM7SF2 NFYA RTF1 RHOA DHODH BOLA2 PTK2 CFD EXTL2 LSP1 KMT5A DCTN1 SDC1 STUB1 ORC3 CNOT2
RBM23 PSPC1 KCMF1 EXOSC1 UBA5 CENPC SLC25A3 SURF6 PPY CENPP LGALS7B OR2T5 CASC3 NBPF11 PSAT1 WDR83OS WASHC3 RCC1L RDM1 PIGH PPP1R15B ZNF442 WDR1 C2orf68 ACTR3
OR5K2 IFITM2 WDR4 BRCA1 ERAL1 USP39 SAP130 TAF2 NELFCD COX5B CCNB1 MRPS2 NUDT17 SOHLH1 ACTR1B TSSK3 KBTBD4 NPEPPS PTGIR SLBP WDR54 COG6 NDUFB6 SNX32 RBM4
LAMTOR4 IL22RA1 INTS15 KCNA10 GTF2F1 PPME1 ZNF317 XRCC3 INS EXTL1 SRSF4 PDCD6IP LARP4 POU3F3 PLGLB2 FOXL2 SLC7A8 CYCS TM2D1 WSCD2 VPS35 CD101 PPHLN1 CCDC106 PPIH
NPIPA5 UCN TAF12 CNOT9 NUP50 YPEL1 NPB YTHDF2 CEACAM6 PISD TRIM9 IFT70A PPIAL4D CPAP CLDN6 UBA52 SGF29 CPLANE2 MARCHF9 COG4 PSME1 LAP3

Cells: 8-MG-BA (Glioblastoma Cell Line)
Setup: Timecourse, 21 Days
Phenotype: cell proliferation
